Gene set: LIN37
Species: Homo sapiens
Database: Harmonizome dataset CM4AI KOLF21J CRISPRi Gene Perturbation Atlas
Description: lin-37 DREAM MuvB core complex component. This gene encodes a protein expressed in the eye. [provided by RefSeq, Jul 2008] (NCBI Entrez Gene Database, 55957)
Set type: gene perturbation
Association: gene-gene perturbation associations by differential expression of gene A following perturbation of gene B
Measurement: gene expression by RNA-seq

Increased expression (210):
MAP1LC3C, CFAP74, DNAJC5G, SLC5A8, GPR52, XAF1, MC4R, PRELP, BTC, AKR1C2, ABCC3, HMGCLL1, SIX1, IFIT2, OR4N2, ZNF436, TMEM229A, OR2A1, LOC390937, SYCP1, MEP1A, XPNPEP2, PGAM4, FGL1, OR1A1,
RGPD3, KHDC3L, PLK5, S100A7, MISP, RHO, AVP, MPL, PRDM16, C9orf152, HCST, C1orf141, ADTRP, PDZD9, CCL5, MUC5B, FOLR2, DIRAS3, CARTPT, ADGB, POSTN, PTGS1, LOC114841035, H3-5, MT3,
GBP1, ROPN1L, ST6GALNAC2, CLDN14, CEACAM8, MYZAP, IQCF1, MYOCOS, GASK1B, AJM1, CIMIP2A, WASH8P, LRRC8C-DT, CPNE8-AS1, CIMAP1B, MDFIC2, SMIM43, ACP4, CABCOCO1, SPMIP10, SMPX, WDR64, RGS21, GJD2, OVOL3,
DMBX1, C10orf67, THPO, CCR6, TNFRSF19, EDAR, C7orf57, SAMD11, SHC4, PROZ, UGT2B7, ZNF705A, FAM228A, ARL14EPL, GATA1, DLK2, GPR85, HAL, COX6B2, MYO1A, TTC9B, PGR, SLC38A3, LRRC36, PMP2,
KRT17, CD27, PLA2G4E, EFCC1, RASA4, ANKRD62, TCF21, KIF4B, RIPK3, GPR149, NTSR1, RGS8, B4GALNT1, SPATA9, SLC25A52, ODF1, NPBWR1, PCDHGA2, ISL2, EMX2, HELT, MAP3K19, KRT222, KNCN, CYP26B1,
ERVV-1, SERPINB13, CEBPA, OPRK1, FBXO40, LRRC46, C9orf57, ACKR1, AQP1, CLCF1, SHISA3, GSDMA, KLHL41, NKPD1, RAD9B, LOXL4, GHRH, CDHR5, BTBD16, SGCG, TECTB, NR4A3, ZNF804A, GAD1, SLC36A3,
UPK1B, SLC38A11, ABCA10, MLC1, CYP2C19, FGF10, HHIPL2, POTEI, POU3F2, SERPINB4, SNTN, AHSG, SLCO1C1, PGM5, EIF3CL, CIB4, RAD51AP2, H3C4, PYY, OGFOD1, USH2A, KDELR1, TGFB2, WIPF3, NEBL,
ZNF326, TMEM69, DHPS, RASSF7, TMEM181, WDR45, CDC42BPB, ANKRD53, GFY, PPP1R15B, NLRP14, MRPL11, NLRP3, VPS13D, PTPRM, MKI67, NR1I2, BTAF1, PBDC1, RIMKLB, C11orf96, NRDC, KDM6A, SENP5, TBX10,
GCNT7, KLHL31, NDUFAF5, PLSCR2, HAAO, GNPAT, CTR9, XG, ANO1, CAV1

Decreased expression (119):
LOC122526780, C11orf86, PTGER4, ABHD14A, ZNF324B, TTLL9, MSC, ZNF30, PSD4, IRX3, ZNF396, ADRA1D, ST18, A1CF, CD8B, FAM90A1, SH2D6, CRB1, ACP7, CCNP, ERFE, H4C2, GC, KCNT1, TLR2,
CYP2F1, TLE6, KBTBD11, TMPRSS11D, PDE6G, MYO7A, CDH6, FGF18, SFRP5, DCAF12L2, BHMT, EPX, TREH, GPR62, GBX2, ABCA13, ITGA11, CPXM1, KICS2, CHCHD3, TET3, LRRFIP2, STRA6, GPRC5B, CHAC2,
SLC38A4, SLC7A7, CERS2, IGSF11, PRSS3, SLC49A4, SPARC, FOXP2, TAMALIN, CPTP, GAS2L1, SCAMP1, MRPS35, DPYSL3, TCTN3, PYCR3, PKP3, ZNF787, GLYATL1, CLEC2L, B3GNT2, DDX55, PNPLA5, NHEJ1, MAGI2,
CCNYL1, POC1B-DUSP6, GAN, TFDP2, HP1BP3, CC2D1A, LAMA3, SOHLH2, GBF1, ACTR6, CENPT, RPL38, UBE2D1, SLC35F6, FAM227A, TMEM168, C9orf153, POLR2I, CENPN, SMCO2, CRAMP1, RHBDL2, TSPAN11, SRSF3, DBI,
SLC6A16, BMP2K, CEP72, SIAE, GPNMB, KLK8, EEF1AKMT2, ZNF263, EXO1, A2ML1, ATG16L1, PTPDC1, PIGV, MRPL42, RAD51B, AKAP5, CAPN6, RNF31, SLC31A1
